Organism: Homo sapiens
Source: CM4AI KOLF21J CRISPRi Gene Perturbation Atlas, Harmonizome

Up-regulated genes (238):
TMPRSS11A, FMR1NB, IGFL3, TAS2R3, MRPS23, AURKA, RNF183, TRPM8, UNC45B, ANGPTL3, USP24, RAB6D, FGFBP1, LOC124909439, UBE2L5, TSPAN19, RPA4, HLA-C, SERF1A, PTTG2, GCGR, BPIFC, PTGER4, RRAD, STEAP4,
OR56B1, PLEKHG4B, RNF7, KCNJ15, FOXI2, CD177, HPGDS, TUBA3E, AVP, TTBK2, ASB9, FBXO25, OR6B1, DEPP1, OASL, MYH13, SPATS1, AGR2, AGBL5, PPIAL4C, NCBP2L, ZNF526, ISL1, NDUFA11, SERPINA9,
FBXO2, OOEP, ROPN1B, TAS1R1, GPR149, TNFRSF6B, KLHL1, IL37, GCLM, ADIRF, SPINK4, CACNG3, LPCAT4, SHOX2, KCNJ10, CALHM1, SACK1D, NKX6-3, SMDT1, GOLGA7B, HEPN1, WNT9B, STPG2, TMEM81, ACAA2,
GTSF1, TRIM5, CCR6, PLGLB1, CDK5R2, PSMD6, ZBTB6, APOC4, C5AR1, TGM5, MEIG1, CLDN16, DCDC2C, CYP26B1, KPNA2, CRHBP, CXorf65, NDUFA9, HRG, KAZALD1, NBN, FOXL1, WDR82, GOLGA8T, TGM6,
NEUROD1, MBOAT4, MC5R, HSPH1, ASCL2, C6orf120, ZIM3, ETV2, ZAP70, SERPINB13, FNDC5, TMEM63A, CA9, SZRD1, ERAP2, MS4A6A, CALHM3, ZBTB1, ITGA8, GARIN6, FBXO39, PCDHGB4, ARHGEF11, LRRN4, TMEM44,
FAM9B, POTEJ, ASB5, XCL1, AKR1C8, GSTT2, F2, ABHD12B, IL5, NR5A1, HNRNPH1, TFAP2B, EIF3M, TSPAN16, GBP4, SLC38A3, C2CD4A, ZNF180, ARMCX4, PSMB5, POMGNT1, FKBP4, MYH1, SCGN, CCDC152,
SKOR1, SLC4A2, OR5P3, PTGIR, ELAC1, TMEM270, PERM1, GBP6, GALP, FAM90A11, OTOF, IL12RB1, ABCF1, TMEM167B, TAS2R1, EZHIP, MYADML2, TNFRSF17, COX7C, LST1, DDX19B, DBH, CRH, DHRS9, KNG1,
TMEM151A, OR52N4, DNASE2, BFSP2, BHLHE40, SCG2, MYO1A, SPACA4, TCAF2, ANK3, CD8A, CLXN, MMRN1, KANK1, NHERF1, CYBB, LMNTD1, SLCO1B3, SLC40A1, MRGPRF, CIMIP2C, MANEA, WFDC13, NMUR1, NHLRC4,
CPB1, SHISA8, FATE1, GNA15, HSF4, ACTL8, SPATA6L, LYZL1, PRSS54, LCN12, TGIF1, HTR4, DGCR6L, FEZ2, CYRIB, TBX22, PMEL, IVD, CFAP100, MTCL2, FNDC9, TBX3, RNASEL, SPINT3, IL1R1,
PPBP, SYNGR4, MYBPHL, TPTE, FGF6, TAS2R43, SLC10A5, H3-7, ANKRD61, DPP7, TBXA2R, ARID3C, UBE2S

Silenced gene: TSPAN33
